Organism: Mus musculus
Source: Enrichr library TF Perturbations Followed by Expression
Set type: genes differentially expressed after knockdown, knockout, mutation or overexpression of the named gene
Resource: http://www.ncbi.nlm.nih.gov/geo/

Up-regulated or higher (206):
Camta1, Cnp, Arl2bp, Eif5a, MT2A, Pebp1, ADSS, Eif4g2, Phpt1, Trappc3, Rac3, Peg3, Ybx3, Higd2a, Cpe, Plpp3, Coxfa4, Laptm4a, Ncdn, Atp5f1e, Tbca, Nsmf, Ndufc2, Sh3bgrl, Amph,
Lsm4, Abhd4, Synpr, Cox4i1, Ppp2r2b, Atp6v1g2, Kdm2b, Fam107a, Nhp2, Rplp0, Nudt2, Gng10, Magee1, Cplx1, Tmsb10, Smim8, Vcp, Olig2, Camkk2, Pigp, Ndufb11, Ykt6, Rpl28, Ube3b, Rpl7,
Rnf5, Tma7, Prmt1, Nrep, Scamp1, Psmc3, Dnajc7, Tubb3, Eef1a1, Tuba1b, Copz1, Rps10, Rpl13a, Rpl10a, Rps27a, Ccni, Rnf7, Sirt2, Rpl38, Rpl23a, Eef1a2, Mt3, Rps28, Myl12b, Smdt1,
Rps15, Gpr17, Tspan3, Npc2, Rps9, Hopx, Rida, H3f3b, Cox5b, Rpl35, Ube2d1, Itfg1, Tuba4a, Naca, Rbm3, Wdr6, Cat, Tubb2b, Uqcc2, Rac1, Ckb, Cfl1, Rpl7a, Rpl37a, Psmc2,
Rpl14, Nefl, Ppia, Mrps33, Csde1, Mrfap1, Atp5f1b, Srsf5, Manf, Stmn3, Mfge8, Eif4a1, Nfix, Rpl32, H2bc13, Ndrg2, Rps5, Shroom2, Ndufs2, Serpine2, Hacd3, Cox6c, Gcsh, Gsto1, Npm1,
Ranbp1, Cyc1, Atp6v1d, Trappc2l, Ndufa3, Gabarap, Snap47, Prdx1, Selenow, Uba52, Jpt1, Fgf13, Snrpd2, Snurf, Rps23, Fus, Fam171b, Cadm4, Stmn1, Id4, Emc2, Glrx5, Rps19, Fkbp1b, Psap,
Tbcb, Scarb2, Cst3, Arpc3, Nap1l5, Dynll2, Hmgn1, Uqcrb, Rpl18a, Sh3gl3, Pdia3, Rpl26, Rpl4, Rpl23, Mmd, Arhgap33, Cyb5a, Zbtb18, Ctxn1, Ndfip1, Idh1, Eif4a2, Ube2s, Kctd12, Ndufc1,
Trappc2, Snhg11, Neurod6, Rplp1, Inpp5f, Rpl5, Rpl36a, Cyth2, Arl6ip5, Rpl11, Aldoc, Selenof, Snn, Rpl27a, Rplp2, Tmsb4x, Srm, Nop10, Rpl13, Dbi, Nnat, Bcan, Ppp1cc, Snx17, Olig1,
Oga, Taldo1, H2bc4, Eid1, Rpl15, Sbk1

Down-regulated or lower (340):
Glra2, Fkbp1a, Gnai2, B2m, Nrn1, Ppp2ca, Celf4, Jph4, Slc2a3, Insig1, Fth1, Actr3b, Hpcal4, Tafa2, Atp6ap1, Armcx3, Nrsn1, Ndrg1, Wdr7, Acot7, Bnip3, Map1b, Rgs17, Rab6b, Gpx1,
Morn4, Rgs2, Slc38a1, Lmo4, Tspan13, Cdc37, Fbxw7, Efnb3, Syn2, Gabra1, Chst1, Bloc1s2, Gabrb1, Stmn4, Ywhaq, Clu, Gprasp2, Osbpl2, Rheb, Gde1, Hycc2, Srp72, Zcchc12, Mthfd2, Bex2,
Ptma, Vstm5, Higd1a, Kifap3, Kdg4, Cd200, Fabp3, Cdipt, Elavl4, Ndn, Pkm, Dusp1, Tuba1a, Timm23, Mcf2l, Calb1, Ghitm, Stmn2, Aldoa, Lrp11, Ptp4a1, Nrgn, Dctn3, Sqle, Gnb2,
Morf4l2, Psmb6, Gapdh, Rrp1, Gap43, Atp1b2, Htr2c, Syt1, Cdh13, Sult4a1, Ndufa9, Bsg, Gria2, Reep1, Zcchc18, Eno2, Mapk3, Scg2, Dstn, Tppp, Dpysl2, Tsc22d1, Rnf208, Atp6ap2, Lclat1,
Tenm1, Camk2n1, Csrp2, Hk1, Dusp26, Rab15, Vdac1, Chchd10, Fdft1, Chac1, Elovl5, Arhgap44, Ppp2r1a, Eif1b, Ildr2, Ina, Atp1b1, Vamp2, Tmco1, Flnb, Pmvk, Vopp1, Elp5, Mif, Slc25a46,
Tle5, Lrrc4c, App, Slc16a2, Slco1c1, Ei24, Gnai1, Arhgdia, Irgq, Gstp1, Atp6v1a, Fbxl16, Pigq, Rras2, Atf4, Atp6v1c1, Pgm2l1, Fxyd6, Hprt1, Fdps, Dhcr7, Zmat3, Syp, Vsnl1, Slc17a7,
Ccng1, Tagln3, Ppp1ca, Ppm1h, Klf9, Ap2s1, Usp22, Sec11a, Paip2, Cbln1, Ssrp1, Negr1, Plppr4, Pcbp1, Smim13, Myl6, Igsf8, Erh, Plxnc1, Cntd1, Ywhab, Srp19, Rab2a, Cdc50a, Myh10,
Lingo1, Gabarapl1, Cck, Crip2, Tmem130, Rgs4, Serinc1, Pfkm, Akap11, Bscl2, Idi1, Gda, Saraf, Mpc1, Fbxw11, Msmo1, Mrpl39, Pgrmc1, Dnajc5, Ube2v1, Myadm, Tnks2, Ramp3, Sertm1, Atp6v0c,
Aco2, Ier3, Arpc5, Rtn1, Got1, Plppr2, Hpcal1, Nell2, Hmgb3, Cdo1, Thrsp, Nars1, Pnma8b, H2az1, Ahcyl1, Ddn, Sv2b, Mapk1, Fem1b, Mettl9, Cs, Tceal3, Rasgrf1, R3hdm1, Zc2hc1a,
Stx1a, Syt4, Asns, Ldha, Cyb5r1, Pgk1, Tab2, Gucy1b1, Slc3a2, Prkar1a, Slc4a10, Cd81, Bex1, Rnf181, Ctnnd2, Slc22a17, Pcdha2, Ero1a, Arrb1, Sptan1, Sphkap, Eif3c, Camk2n2, Eif3g, Ccnd2,
Gucy1a1, Camk2b, Lsamp, Tmx2, Anp32a, Pttg1, Ackr1, Selenop, Resp18, Adcy1, Gpm6a, Vgf, Lamtor5, Dynlt3, Prkcb, Pgam1, Rapgef2, Map2k1, Sparcl1, Scn3b, Basp1, Arpp21, Mef2c, Sec61a2, Sqstm1,
Tpi1, Arf1, Cyb5r4, Stard4, Slc2a1, Chmp4b, Rab6a, Rfk, Slc7a1, Slc7a3, Gna11, Snap25, Esd, Tsen34, Jund, Klhl23, Rps17, Pdxp, L1cam, Emd, Slitrk1, Igfbp5, Armcx1, Fos, Hmgcs1, Sptssa,
Chchd4, Gars1, Grpel1, Egr1, Lsm14b, Actb, Prnp, Gng3, Sec23a, Plcxd2, Nr2f1, Nsf, Tceal9, Gpx4, Aprt, Hsp90ab1, Cdkn1a, Slc25a1, Synj1, Spock2, Slc6a7, Kif5a, Hk2, Fscn1, Slc7a5,
Eif1, Agpat4, Emc10, Selenom, Sst, Crlf2, Dhcr24, Rbfa, Klf7, Sars1, Tppp3, Bnip3l, Rab3b, Gnaq

Gene list: MEF2D KD MOUSE GSE47150 CREEDSID GENE 956
Study: GSE47150
